Set: CPC006 MCF7 6H-r406-10.0
Species: Homo sapiens
Database: Enrichr library LINCS L1000 Chem Pert
Set type: genes differentially expressed after treatment with a drug or compound
Resource: https://clue.io/

Up-regulated or higher (15):
AMDHD2, AURKA, BTN3A2, C6orf15, CAPN1, CARMIL1, CHD4, CNTN2, ELP4, FBXO11, FRS2, FZD1, MYLK, PROS1, SYNE2

Down-regulated or lower (32):
- ABCE1 (ATP binding cassette subfamily E member 1)
- ACRV1 (acrosomal vesicle protein 1)
- AKIRIN2-AS1
- C1QB (complement C1q B chain)
- CASP1 (caspase 1)
- CEP85 (centrosomal protein 85)
- CFLAR (CASP8 and FADD like apoptosis regulator)
- DGCR5 (DiGeorge syndrome critical region gene 5)
- DHRS2 (dehydrogenase/reductase 2)
- DKK3 (dickkopf Wnt signaling pathway inhibitor 3)
- EIF3H (eukaryotic translation initiation factor 3 subunit H)
- EPB41L1 (erythrocyte membrane protein band 4.1 like 1)
- EXT2 (exostosin glycosyltransferase 2)
- FDFT1 (farnesyl-diphosphate farnesyltransferase 1)
- FGF1 (fibroblast growth factor 1)
- HFE (homeostatic iron regulator)
- HOMER2 (homer scaffold protein 2)
- IGFBP1 (insulin like growth factor binding protein 1)
- JPT2 (Jupiter microtubule associated homolog 2)
- KIAA0509
- LPGAT1 (lysophosphatidylglycerol acyltransferase 1)
- POLR1HASP (POLR1H antisense, pseudogene)
- RAC2 (Rac family small GTPase 2)
- SMC4 (structural maintenance of chromosomes 4)
- ZNF839 (zinc finger protein 839)
- ZNF84 (zinc finger protein 84)
- ZNF93 (zinc finger protein 93)
- ZNHIT1 (zinc finger HIT-type containing 1)
- ZNRF4 (zinc and ring finger 4)
- ZP2 (zona pellucida glycoprotein 2)
- ZPBP (zona pellucida binding protein)
- ZRSR2 (zinc finger CCCH-type, RNA binding motif and serine/arginine rich 2)
